CPC007 VCAP 6H-BRD-K84203638-10.0
Homo sapiens, Enrichr library LINCS L1000 Chem Pert

Set type: genes differentially expressed after treatment with a drug or compound
Resource: https://clue.io/

Up-regulated or higher (34):
- CLN8 (CLN8 transmembrane ER and ERGIC protein)
- TAF4B (TATA-box binding protein associated factor 4b)
- AQP1 (aquaporin 1 (Colton blood group))
- HTR5A (5-hydroxytryptamine receptor 5A)
- STUM (stum, mechanosensory transduction mediator homolog)
- WFDC8 (WAP four-disulfide core domain 8)
- C1QA (complement C1q A chain)
- ATXN2L (ataxin 2 like)
- CCKAR (cholecystokinin A receptor)
- WSB1 (WD repeat and SOCS box containing 1)
- ZNF148 (zinc finger protein 148)
- C1QB (complement C1q B chain)
- NAP1L1 (nucleosome assembly protein 1 like 1)
- EPS8L1 (EPS8 signaling adaptor L1)
- GOLGA1 (golgin A1)
- LAPTM4A (lysosomal protein transmembrane 4 alpha)
- ATP5MJ (ATP synthase membrane subunit j)
- NOX1 (NADPH oxidase 1)
- NOX4 (NADPH oxidase 4)
- CACNG4 (calcium voltage-gated channel auxiliary subunit gamma 4)
- KRIT1 (KRIT1 ankyrin repeat containing)
- GPR173 (G protein-coupled receptor 173)
- RBCK1 (RANBP2-type and C3HC4-type zinc finger containing 1)
- CACNA1I (calcium voltage-gated channel subunit alpha1 I)
- DLGAP1 (DLG associated protein 1)
- CACNG5 (calcium voltage-gated channel auxiliary subunit gamma 5)
- CAPN9 (calpain 9)
- IKBKE (inhibitor of nuclear factor kappa B kinase subunit epsilon)
- CCND2 (cyclin D2)
- NPC2 (NPC intracellular cholesterol transporter 2)
- PPP6R1 (protein phosphatase 6 regulatory subunit 1)
- ITPR1 (inositol 1,4,5-trisphosphate receptor type 1)
- SYTL2 (synaptotagmin like 2)
- TAF4 (TATA-box binding protein associated factor 4)

Down-regulated or lower (88):
ACOT7 ACTB ADAM28 ADNP AGRN AKAP13 AMELX APBB2 APPBP2 AQP5 ARAP2 ARHGAP33 ASB6 ASF1B ATP2A3 BAZ2A CAMSAP2 CASP3 CASP6 CCDC28A CCNH CCNL2 CD47 CDC45 CDH2
CDH6 CDHR1 CDK6 CDR1 CLN3 COG7 CPNE1 CR2 CREBZF CREM CROCCP3 CRYGB CRYGC CYB561 DBH DBI DENND2A DGCR8 DGKZ DLK2 DSP EBNA1BP2 EGR1 EIF3G ELAVL1
ETFB EVA1B FAM13A FASTKD2 FERMT2 FGFR2 FOXD2 FPR1 GAR1 GART GNB1 GPATCH3 GPER1 GPR161 HOXD10 HPRT1 HTRA1 IHH IL1B JADE2 MISP MYLK NR2C2 NR2E1 PCM1
PIGB PLEKHH3 PPP1R17 PSMB10 RFX5 RPA1 RPS28 SLITRK2 SPATA6L STC1 TRIB1 VAT1 WDTC1
